Gene list: BRD-A18328003_GDC-0980_A375_24_h_10_um
Species: Homo sapiens
Database: Harmonizome dataset LINCS L1000 CMAP Signatures of Differentially Expressed Genes for Small Molecules
Set type: small molecule perturbation
Association: gene-small molecule associations by differential expression of gene following small molecule perturbation
Measurement: gene expression by L1000 assay

Increased expression (120):
- 1060P11.3
- ABLIM1 (actin binding LIM protein 1)
- ADIRF (adipogenesis regulatory factor)
- AHNAK2 (AHNAK nucleoprotein 2)
- ANGPTL2 (angiopoietin like 2)
- ANXA4 (annexin A4)
- ASAH1 (N-acylsphingosine amidohydrolase 1)
- BBX (BBX high mobility group box domain containing)
- CAMLG (calcium modulating ligand)
- CCNB1IP1 (cyclin B1 interacting protein 1)
- CCNG1 (cyclin G1)
- CD200 (CD200 molecule)
- CD55 (CD55 molecule (Cromer blood group))
- CDIPT (CDP-diacylglycerol--inositol 3-phosphatidyltransferase)
- CEACAM6 (CEA cell adhesion molecule 6)
- CELF2 (CUGBP Elav-like family member 2)
- CLIC5 (CLIC family member 5)
- COL11A1 (collagen type XI alpha 1 chain)
- COLEC12 (collectin subfamily member 12)
- CSNK2A2 (casein kinase 2 alpha 2)
- CTSK (cathepsin K)
- CTSS (cathepsin S)
- DCN (decorin)
- EFNA1 (ephrin A1)
- EIF2S3 (eukaryotic translation initiation factor 2 subunit gamma)
- EIF4B (eukaryotic translation initiation factor 4B)
- EIF5A (eukaryotic translation initiation factor 5A)
- EPHA3 (EPH receptor A3)
- EPS8 (EGFR pathway substrate 8, signaling adaptor)
- ETV1 (ETS variant transcription factor 1)
- FAM8A1 (family with sequence similarity 8 member A1)
- FOLR1 (folate receptor alpha)
- GAS6 (growth arrest specific 6)
- GBP2 (guanylate binding protein 2)
- GPNMB (glycoprotein nmb)
- GREM1 (gremlin 1, DAN family BMP antagonist)
- GSDMB (gasdermin B)
- GSN (gelsolin)
- H2AC6 (H2A clustered histone 6)
- H2BC12L (H2B clustered histone 12 like)
- H2BC5 (H2B clustered histone 5)
- HIGD2A (HIG1 hypoxia inducible domain family member 2A)
- HLA-DPA1 (major histocompatibility complex, class II, DP alpha 1)
- HLA-DQA1 (major histocompatibility complex, class II, DQ alpha 1)
- HLA-E (major histocompatibility complex, class I, E)
- HOOK2 (hook microtubule tethering protein 2)
- IFI6 (interferon alpha inducible protein 6)
- IFITM1 (interferon induced transmembrane protein 1)
- IGBP1 (immunoglobulin binding protein 1)
- IGF2R (insulin like growth factor 2 receptor)
- IMPDH2 (inosine monophosphate dehydrogenase 2)
- ITGA3 (integrin subunit alpha 3)
- ITGA6 (integrin subunit alpha 6)
- ITGB4 (integrin subunit beta 4)
- ITPR3 (inositol 1,4,5-trisphosphate receptor type 3)
- LAMA3 (laminin subunit alpha 3)
- LAMB3 (laminin subunit beta 3)
- LAMC2 (laminin subunit gamma 2)
- LGALS3 (galectin 3)
- LGALS3BP (galectin 3 binding protein)
- LGR5 (leucine rich repeat containing G protein-coupled receptor 5)
- LOC100505650
- LPIN1 (lipin 1)
- LTA4H (leukotriene A4 hydrolase)
- LXN (latexin)
- MET (MET proto-oncogene, receptor tyrosine kinase)
- MFAP5 (microfibril associated protein 5)
- MMP11 (matrix metallopeptidase 11)
- MMP7 (matrix metallopeptidase 7)
- MTMR11 (myotubularin related protein 11)
- MTSS1 (MTSS I-BAR domain containing 1)
- MVP (major vault protein)
- MXI1 (MAX interactor 1, dimerization protein)
- MXRA5 (matrix remodeling associated 5)
- NEAT1 (nuclear paraspeckle assembly transcript 1)
- NOP53 (NOP53 ribosome biogenesis factor)
- NPDC1 (neural proliferation, differentiation and control 1)
- NT5E (5'-nucleotidase ecto)
- NUPR1 (nuclear protein 1, transcriptional regulator)
- OPTN (optineurin)
- PAM (peptidylglycine alpha-amidating monooxygenase)
- PARVA (parvin alpha)
- PBXIP1 (PBX homeobox interacting protein 1)
- PDCD4 (programmed cell death 4)
- PDZRN3 (PDZ domain containing ring finger 3)
- PLCB4 (phospholipase C beta 4)
- POLR1D (RNA polymerase I and III subunit D)
- PRAME (PRAME nuclear receptor transcriptional regulator)
- PRKAR1A (protein kinase cAMP-dependent type I regulatory subunit alpha)
- PRRX1 (paired related homeobox 1)
- PTPRO (protein tyrosine phosphatase receptor type O)
- RAB9A (RAB9A, member RAS oncogene family)
- RETREG1 (reticulophagy regulator 1)
- RPL22 (ribosomal protein L22)
- RPL36 (ribosomal protein L36)
- SAT1 (spermidine/spermine N1-acetyltransferase 1)
- SEMA3C (semaphorin 3C)
- SERPINF1 (serpin family F member 1)
- SLC25A36 (solute carrier family 25 member 36)
- SLC6A15 (solute carrier family 6 member 15)
- SNHG32 (small nucleolar RNA host gene 32)
- SOD2 (superoxide dismutase 2)
- SPATA20 (spermatogenesis associated 20)
- SPON1 (spondin 1)
- SQSTM1 (sequestosome 1)
- SRRM2 (serine/arginine repetitive matrix 2)
- SULF1 (sulfatase 1)
- SVIL (supervillin)
- TFPI2 (tissue factor pathway inhibitor 2)
- THBS2 (thrombospondin 2)
- TNFSF4 (TNF superfamily member 4)
- TRAF5 (TNF receptor associated factor 5)
- TSC22D1 (TSC22 domain family member 1)
- TTC3 (tetratricopeptide repeat domain 3)
- TXNIP (thioredoxin interacting protein)
- VCAN (versican)
- VWA8 (von Willebrand factor A domain containing 8)
- WDR45 (WD repeat domain 45)
- ZNF277 (zinc finger protein 277)
- ZNF91 (zinc finger protein 91)

Decreased expression (150):
- ALDOC (aldolase, fructose-bisphosphate C)
- ANP32E (acidic nuclear phosphoprotein 32 family member E)
- ARHGDIB (Rho GDP dissociation inhibitor beta)
- ASF1A (anti-silencing function 1A histone chaperone)
- ASF1B (anti-silencing function 1B histone chaperone)
- ASPM (assembly factor for spindle microtubules)
- ATAD2 (ATPase family AAA domain containing 2)
- AURKA (aurora kinase A)
- AURKB (aurora kinase B)
- BIRC5 (baculoviral IAP repeat containing 5)
- BRCA1 (BRCA1 DNA repair associated)
- BUB1 (BUB1 mitotic checkpoint serine/threonine kinase)
- BUB1B (BUB1 mitotic checkpoint serine/threonine kinase B)
- CCNA2 (cyclin A2)
- CCNE2 (cyclin E2)
- CCNF (cyclin F)
- CDC20 (cell division cycle 20)
- CDC25A (cell division cycle 25A)
- CDC45 (cell division cycle 45)
- CDC6 (cell division cycle 6)
- CDC7 (cell division cycle 7)
- CDCA3 (cell division cycle associated 3)
- CDCA8 (cell division cycle associated 8)
- CDK1 (cyclin dependent kinase 1)
- CDKN3 (cyclin dependent kinase inhibitor 3)
- CENPA (centromere protein A)
- CENPE (centromere protein E)
- CENPN (centromere protein N)
- CENPU (centromere protein U)
- CEP55 (centrosomal protein 55)
- CIT (citron rho-interacting serine/threonine kinase)
- CKS1B (CDC28 protein kinase regulatory subunit 1B)
- COG7 (component of oligomeric golgi complex 7)
- CSRP2 (cysteine and glycine rich protein 2)
- DAD1 (defender against cell death 1)
- DBF4 (DBF4-CDC7 kinase regulatory subunit)
- DHRS2 (dehydrogenase/reductase 2)
- DLGAP5 (DLG associated protein 5)
- DNAJC9 (DnaJ heat shock protein family (Hsp40) member C9)
- DSCC1 (DNA replication and sister chromatid cohesion 1)
- DTL (denticleless E3 ubiquitin protein ligase adapter)
- E2F8 (E2F transcription factor 8)
- EFEMP1 (EGF-like fibulin extracellular matrix protein 1)
- EFHD1 (EF-hand domain family member D1)
- ESPL1 (extra spindle pole bodies like 1, separase)
- EXO1 (exonuclease 1)
- EXOSC9 (exosome component 9)
- FABP5 (fatty acid binding protein 5)
- FEN1 (flap structure-specific endonuclease 1)
- FGFR3 (fibroblast growth factor receptor 3)
- FOXM1 (forkhead box M1)
- GAL (galanin and GMAP prepropeptide)
- GINS1 (GINS complex subunit 1)
- GINS2 (GINS complex subunit 2)
- GMNN (geminin DNA replication inhibitor)
- GOLT1B (golgi transport 1B)
- GSTA1 (glutathione S-transferase alpha 1)
- GTSE1 (G2 and S-phase expressed 1)
- H2AX (H2A.X variant histone)
- H2AZ1 (H2A.Z variant histone 1)
- H2AZ2 (H2A.Z variant histone 2)
- HAT1 (histone acetyltransferase 1)
- HJURP (Holliday junction recognition protein)
- HMGB2 (high mobility group box 2)
- HMMR (hyaluronan mediated motility receptor)
- HSPA5 (heat shock protein family A (Hsp70) member 5)
- ID3 (inhibitor of DNA binding 3)
- ITGAE (integrin subunit alpha E)
- KCTD12 (potassium channel tetramerization domain containing 12)
- KIF11 (kinesin family member 11)
- KIF14 (kinesin family member 14)
- KIF15 (kinesin family member 15)
- KIF18B (kinesin family member 18B)
- KIF20A (kinesin family member 20A)
- KIF4A (kinesin family member 4A)
- KIFC1 (kinesin family member C1)
- KPNA2 (karyopherin subunit alpha 2)
- LMNB1 (lamin B1)
- LMNB2 (lamin B2)
- MAD2L1 (mitotic arrest deficient 2 like 1)
- MCM10 (minichromosome maintenance 10 replication initiation factor)
- MCM2 (minichromosome maintenance complex component 2)
- MCM4 (minichromosome maintenance complex component 4)
- MCM5 (minichromosome maintenance complex component 5)
- MELK (maternal embryonic leucine zipper kinase)
- MKI67 (marker of proliferation Ki-67)
- MT1E (metallothionein 1E)
- MYB (MYB proto-oncogene, transcription factor)
- MYBL2 (MYB proto-oncogene like 2)
- NCAPG (non-SMC condensin I complex subunit G)
- NCAPG2 (non-SMC condensin II complex subunit G2)
- NCAPH (non-SMC condensin I complex subunit H)
- NEIL3 (nei like DNA glycosylase 3)
- NEK2 (NIMA related kinase 2)
- NFATC3 (nuclear factor of activated T cells 3)
- NUDT1 (nudix hydrolase 1)
- NUSAP1 (nucleolar and spindle associated protein 1)
- OIP5 (Opa interacting protein 5)
- PARP2 (poly(ADP-ribose) polymerase 2)
- PBK (PDZ binding kinase)
- PCLAF (PCNA clamp associated factor)
- PCNA (proliferating cell nuclear antigen)
- PLK1 (polo like kinase 1)
- PLK4 (polo like kinase 4)
- POLE2 (DNA polymerase epsilon 2, accessory subunit)
- PRC1 (protein regulator of cytokinesis 1)
- PRPS1 (phosphoribosyl pyrophosphate synthetase 1)
- RACGAP1 (Rac GTPase activating protein 1)
- RAD51 (RAD51 recombinase)
- RAD51C (RAD51 paralog C)
- RAD54B (RAD54 homolog B)
- RGS2 (regulator of G protein signaling 2)
- RMI1 (RecQ mediated genome instability 1)
- RPA3 (replication protein A3)
- RRM2 (ribonucleotide reductase regulatory subunit M2)
- S100A8 (S100 calcium binding protein A8)
- S100A9 (S100 calcium binding protein A9)
- SDF2L1 (stromal cell derived factor 2 like 1)
- SEPHS1 (selenophosphate synthetase 1)
- SHCBP1 (SHC binding and spindle associated 1)
- SKP2 (S-phase kinase associated protein 2)
- SMAGP (small cell adhesion glycoprotein)
- SMC2 (structural maintenance of chromosomes 2)
- SNRPB (small nuclear ribonucleoprotein polypeptides B and B1)
- SNRPG (small nuclear ribonucleoprotein polypeptide G)
- SPAG5 (sperm associated antigen 5)
- SPC25 (SPC25 component of NDC80 kinetochore complex)
- SRGN (serglycin)
- SRSF3 (serine and arginine rich splicing factor 3)
- SRSF7 (serine and arginine rich splicing factor 7)
- STMN1 (stathmin 1)
- TACC3 (transforming acidic coiled-coil containing protein 3)
- TIMELESS (timeless circadian regulator)
- TK1 (thymidine kinase 1)
- TMPO (thymopoietin)
- TMSB15A (thymosin beta 15A)
- TOP2A (DNA topoisomerase II alpha)
- TPX2 (TPX2 microtubule nucleation factor)
- TRIP13 (thyroid hormone receptor interactor 13)
- TUBB2A (tubulin beta 2A class IIa)
- TUBB3 (tubulin beta 3 class III)
- TUBB4B (tubulin beta 4B class IVb)
- TUBG1 (tubulin gamma 1)
- TYMS (thymidylate synthetase)
- UBE2C (ubiquitin conjugating enzyme E2 C)
- UBE2S (ubiquitin conjugating enzyme E2 S)
- UCHL1 (ubiquitin C-terminal hydrolase L1)
- VRK1 (VRK serine/threonine kinase 1)
- YKT6 (YKT6 vesicular SNARE protein)
- ZWINT (ZW10 interacting kinetochore protein)
